Organism: Homo sapiens
Source: Harmonizome dataset Carcinogenome Chemical Perturbation Carcinogenicity Signatures
Set type: small molecule perturbation
Association: gene-small molecule perturbation associations by differential expression of gene following small molecule perturbation
Measurement: gene expression by L1000 assay

Increased expression (35):
HBA1, HMGA2, ADO, FHL2, IL1B, DUSP4, EGR1, PKIG, FBXO11, PLS1, DFFA, KDM5D, MAMLD1, SLC2A10, NRBF2, IL1A, LMO2, DUSP6, DDX3Y, IL24, PUM3, CYP27B1, GOLGA6L9, EIF1AY, NRIP1,
MORC3, AHCTF1, DHRS2, WAPL, TAF1A, ZNF267, TRIB1, LOC102724023, CXCL1, MAP4K4

Decreased expression (53):
HSD17B11, PUF60, THAP11, CCNB1, TSC22D3, NUP85, CDC45, DDIT4, NLRP4, HMGCS1, TCN2, TUBA4A, VDAC1, NOSIP, ADRB2, MRPS7, STXBP2, CABIN1, C1QBP, GGT5, MRPL58, GADD45B, ARMC7, GNB1L, CASKIN2,
SMC1A, ZNF16, ZMAT5, FKBP5, ALG12, GSR, LLGL2, GSDMD, TSR2, CAPN1, TKT, MVD, ITGAE, CDR2L, PAFAH1B2, PHKG2, SLC25A10, C1QA, ATP5PD, MAP3K6, A4GALT, ASPSCR1, KAT5, C1QB, SHMT1,
LIME1, KPTN, GALK1

Set: CRCGN016_MCF10A.TP53.M_24H:M07
beta testosterone 99.3 um perturbation at 24 h in MCF10A.TP53.M (Carcinogenome)
